Set: Vicriviroc
Species: Homo sapiens
Database: Enrichr library Proteomics Drug Atlas 2023
Set type: proteins whose abundance changes after treatment with a compound
Resource: https://www.nature.com/articles/s41587-022-01539-0

Up-regulated or higher (145):
- ABCB1 (ATP binding cassette subfamily B member 1)
- ACTBL2 (actin beta like 2)
- ADAP2 (ArfGAP with dual PH domains 2)
- ADGRL1 (adhesion G protein-coupled receptor L1)
- ADI1 (acireductone dioxygenase 1)
- AGFG2 (ArfGAP with FG repeats 2)
- AKR1C3 (aldo-keto reductase family 1 member C3)
- ALDH1A1 (aldehyde dehydrogenase 1 family member A1)
- ALDH1L2 (aldehyde dehydrogenase 1 family member L2)
- ALG3 (ALG3 alpha-1,3- mannosyltransferase)
- AMACR (alpha-methylacyl-CoA racemase)
- ANKRD54 (ankyrin repeat domain 54)
- APEX2 (apurinic/apyrimidinic endodeoxyribonuclease 2)
- ARHGEF4 (Rho guanine nucleotide exchange factor 4)
- ATP6V1F (ATPase H+ transporting V1 subunit F)
- AURKAIP1 (aurora kinase A interacting protein 1)
- AXIN2 (axin 2)
- BRD10 (bromodomain containing 10)
- BSG (basigin (Ok blood group))
- BTBD9 (BTB domain containing 9)
- CCDC170 (coiled-coil domain containing 170)
- CCDC66 (coiled-coil domain containing 66)
- CCDC9 (coiled-coil domain containing 9)
- CDK10 (cyclin dependent kinase 10)
- CNBP (CCHC-type zinc finger nucleic acid binding protein)
- CNEP1R1 (CTD nuclear envelope phosphatase 1 regulatory subunit 1)
- COA7 (cytochrome c oxidase assembly factor 7)
- COMMD2 (COMM domain containing 2)
- DEGS1 (delta 4-desaturase, sphingolipid 1)
- DES (desmin)
- DIPK1B (divergent protein kinase domain 1B)
- DMAC2 (distal membrane arm assembly component 2)
- DOCK3 (dedicator of cytokinesis 3)
- DYM (dymeclin)
- DYNLL1 (dynein light chain LC8-type 1)
- ECHDC3 (enoyl-CoA hydratase domain containing 3)
- ECI1 (enoyl-CoA delta isomerase 1)
- EEF1A1 (eukaryotic translation elongation factor 1 alpha 1)
- ENO1 (enolase 1)
- ENTR1 (endosome associated trafficking regulator 1)
- FAM20C (FAM20C golgi associated secretory pathway kinase)
- FAM241A (family with sequence similarity 241 member A)
- FAM53B (family with sequence similarity 53 member B)
- FDX1 (ferredoxin 1)
- FGGY (FGGY carbohydrate kinase domain containing)
- FKBP1A (FKBP prolyl isomerase 1A)
- FOXM1 (forkhead box M1)
- FUNDC1 (FUN14 domain containing 1)
- FYRD1 (FYRN and FYRC domains INO80 complex interactor 1)
- GALNT13 (polypeptide N-acetylgalactosaminyltransferase 13)
- GAPDH (glyceraldehyde-3-phosphate dehydrogenase)
- GATD1 (glutamine amidotransferase class 1 domain containing 1)
- GEN1 (GEN1 structure-specific endonuclease)
- GINS3 (GINS complex subunit 3)
- H2AZ1 (H2A.Z variant histone 1)
- HIPK1 (homeodomain interacting protein kinase 1)
- HNRNPU (heterogeneous nuclear ribonucleoprotein U)
- IFITM3 (interferon induced transmembrane protein 3)
- IRX4 (iroquois homeobox 4)
- ITFG2 (integrin alpha FG-GAP repeat containing 2)
- ITPR2 (inositol 1,4,5-trisphosphate receptor type 2)
- KBTBD11 (kelch repeat and BTB domain containing 11)
- KDM4D (lysine demethylase 4D)
- KLHL12 (kelch like family member 12)
- KMT2B (lysine methyltransferase 2B)
- LGALSL (galectin like)
- LIMCH1 (LIM and calponin homology domains 1)
- LLPH (LLP homolog, long-term synaptic facilitation factor)
- LPIN2 (lipin 2)
- LSM1 (LSM1 homolog, mRNA degradation associated)
- LSM5 (LSM5 homolog, U6 small nuclear RNA and mRNA degradation associated)
- MAP2 (microtubule associated protein 2)
- MAP3K1 (mitogen-activated protein kinase kinase kinase 1)
- MED25 (mediator complex subunit 25)
- MLF1 (myeloid leukemia factor 1)
- MPDU1 (mannose-P-dolichol utilization defect 1)
- MRFAP1 (Morf4 family associated protein 1)
- MRPL57 (mitochondrial ribosomal protein L57)
- MRPS35 (mitochondrial ribosomal protein S35)
- MTF1 (metal regulatory transcription factor 1)
- MTUS2 (microtubule associated scaffold protein 2)
- NEK4 (NIMA related kinase 4)
- NPHP4 (nephrocystin 4)
- NR1D2 (nuclear receptor subfamily 1 group D member 2)
- NSMCE4A (NSE4A component of SMC5/6 complex)
- PACRGL (parkin coregulated like)
- PDGFRL (platelet derived growth factor receptor like)
- PEX12 (peroxisomal biogenesis factor 12)
- PIGH (phosphatidylinositol glycan anchor biosynthesis class H)
- PIMREG (PICALM interacting mitotic regulator)
- PREX1 (phosphatidylinositol-3,4,5-trisphosphate dependent Rac exchange factor 1)
- PTK6 (protein tyrosine kinase 6)
- PWWP2B (PWWP domain containing 2B)
- REX1BD (required for excision 1-B domain containing)
- RILPL2 (Rab interacting lysosomal protein like 2)
- RMI2 (RecQ mediated genome instability 2)
- RNF6 (ring finger protein 6)
- RPL13A (ribosomal protein L13a)
- RPL37A (ribosomal protein L37a)
- RPP21 (ribonuclease P subunit p21)
- RPS20 (ribosomal protein S20)
- SAXO6 (stabilizer of axonemal microtubules 6)
- SEMA6B (semaphorin 6B)
- SEPTIN4 (septin 4)
- SET (SET nuclear proto-oncogene)
- SF1 (splicing factor 1)
- SLC25A39 (solute carrier family 25 member 39)
- SLC29A1 (solute carrier family 29 member 1 (Augustine blood group))
- SLC41A3 (solute carrier family 41 member 3)
- SPPL2B (signal peptide peptidase like 2B)
- SPPL3 (signal peptide peptidase like 3)
- SSR4 (signal sequence receptor subunit 4)
- STARD5 (StAR related lipid transfer domain containing 5)
- SUFU (SUFU negative regulator of hedgehog signaling)
- SYTL2 (synaptotagmin like 2)
- TAB3 (TGF-beta activated kinase 1 (MAP3K7) binding protein 3)
- TENM2 (teneurin transmembrane protein 2)
- TEP1 (telomerase associated protein 1)
- TIGD1 (tigger transposable element derived 1)
- TIMM8B (translocase of inner mitochondrial membrane 8 homolog B)
- TMEM205 (transmembrane protein 205)
- TMEM70 (transmembrane protein 70)
- TMTC2 (transmembrane O-mannosyltransferase targeting cadherins 2)
- TNNI3K (TNNI3 interacting kinase)
- TOB1 (transducer of ERBB2, 1)
- TRIM29 (tripartite motif containing 29)
- TRIM62 (tripartite motif containing 62)
- TRIP6 (thyroid hormone receptor interactor 6)
- TSPAN33 (tetraspanin 33)
- TTLL4 (tubulin tyrosine ligase like 4)
- TVP23C (trans-golgi network vesicle protein 23 homolog C)
- TWSG1 (twisted gastrulation BMP signaling modulator 1)
- VMP1 (vacuole membrane protein 1)
- WDR73 (WD repeat domain 73)
- WDR90 (WD repeat domain 90)
- ZBTB39 (zinc finger and BTB domain containing 39)
- ZBTB44 (zinc finger and BTB domain containing 44)
- ZBTB45 (zinc finger and BTB domain containing 45)
- ZC3H6 (zinc finger CCCH-type containing 6)
- ZC3HAV1 (zinc finger CCCH-type containing, antiviral 1)
- ZC3HAV1L (ZC3HAV1 like)
- ZDHHC2 (zDHHC palmitoyltransferase 2)
- ZNF440 (zinc finger protein 440)
- ZNF597 (zinc finger protein 597)
- ZNF749 (zinc finger protein 749)

Down-regulated or lower (145):
ABTB2, ADCY6, ADIRF, AEN, AKNA, ARHGEF17, ASB7, ATP13A2, B4GALNT1, BACH1, BCL9, BLOC1S1, CBR3, CCDC110, CCDC9B, CCNDBP1, CDC26, CDC42SE2, CEP57, CFAP97, CLDN3, CST6, CTSH, CUBN, DDAH2,
DDX46, DIP2C, DMGDH, DRC4, DUSP4, EGR1, EIF2B4, EIF3C, ENO1, ENSA, EXT1, F3, FAM3A, FASTK, FBXL15, FBXL4, FOSL1, FSTL1, GALNT5, GGT1, GGT7, GJB3, GLRX, HACE1, HECA,
HFE, HRAS, IFRD1, IRAK2, ITM2B, JUN, KCTD21, KIF27, KLC1, KMT2E, KMT5C, LARP6, LCORL, LETMD1, LYSMD3, MAN2C1, MINDY4, MRAS, MYL6, N4BP3, NAGS, NCOR1, PCDH1, PCLO, PFKFB1,
PLA2G12A, PLAUR, PLEC, PLEKHA6, PLEKHA7, POLE4, PPP1R13B, PPP1R15A, PPP1R2B, PPP2R5C, PRIMPOL, PRUNE2, PTMS, PTPRB, RAB20, RAB26, RBKS, RINL, RMDN2, RNASET2, RNF185, SCAMP4, SERAC1, SFI1, SH2D5,
SIGIRR, SLC16A6, SLC9B2, SNX10, SSNA1, STK16, SYDE1, SYTL2, SYTL4, TACSTD2, TINAGL1, TMEM179B, TMEM200A, TMEM248, TMEM59, TNFRSF6B, TNXB, TOB2, TOR2A, TPM4, TSPAN3, TSTD2, TULP4, UBAP1, UQCRH,
UVSSA, VAMP4, WNT10B, WWC3, XIRP1, XIRP2, ZBTB5, ZBTB8A, ZFP1, ZFP36L1, ZFP62, ZFYVE28, ZNF250, ZNF408, ZNF430, ZNF490, ZNF496, ZNF564, ZNF7, ZNF888
